# SARS-BatSRBD_36Hour_23935999_GSE47962

Organism: Homo sapiens
Source: Harmonizome dataset GEO Signatures of Differentially Expressed Genes for Viral Infections
Set type: virus perturbation
Association: gene-virus associations by differential expression of gene following viral infection
Measurement: gene expression by microarray

Increased expression (300):
SLC67A1, ZSCAN12, MST1, ZDBF2, MIS12, TBL2, TOR4A, SZT2, LAT, ZNF692, FAN1, ANKRD10, GFPT1, EIF5, ZNF708, GOLGA8F, SCYL3, ZMYM2, KLHDC2, TNFRSF25, ZNF234, SNHG12, AMH, DMTF1, FASTK,
RAB14, POLK, RBM28, STK38, BANK1, PILRB, AFG3L1P, USP35, HLA-DRA, SRRM2, ARF4, RAI1, MAN2C1, BDKRB2, ZNF550, SLC25A29, TBC1D3F, TEPSIN, WDR6, VPS13C, KRT10, KIFC2, UVSSA, DDX5, PILRA,
NOL3, GGA2, NUCB2, TST, RNF217, CPT1B, ABCF3, CENATAC, FAM156A, HES1, GGA3, CYP2J2, PAN2, POLG2, SDCCAG8, THRAP3, KHDC4, BCS1L, PCOLCE, ARMC5, MST1P2, ITIH4, PEMT, ABCA13, ZNF384,
LOC155060, IARS1, SYNGR2, IKBKB, GCLM, ECI1, PRPSAP1, SPTBN5, EDA, AHSA2P, AVIL, LOC100505592, FZD8, VPS9D1, PTDSS2, AMOT, ALS2CL, POMT1, ZC3HAV1, WASH2P, MAMDC4, TRMT44, PDXDC2P-NPIPB14P, DHCR7, CA5B,
POLM, LAG3, USP34, VMP1, BEX5, LGALS9C, DGUOK, HERC2P2, PARP6, SSR2, UBE4A, PYROXD2, AMOTL2, MLPH, FOS, RBPJ, CELF6, STAT6, RIGI, CLEC18B, PPP3CA-DT, NR4A2, SLC30A7, MYRIP, CDC42EP5,
ECHS1, SLC44A3, ENGASE, PRPSAP2, YME1L1, CLCN6, BCL3, TMC6, ST6GALNAC1, MATCAP1, TRIM11, ITGB2-AS1, HDAC7, IFIT2, PIP4P1, GUSBP1, SSBP1, DHODH, GOLGA8T, LAT2, DECR2, WDR81, RGPD5, C1orf35, TMEM45B,
AKAP8, HMBOX1, TJAP1, SAPCD1, ZNF513, SPRED2, TMEM198B, AKAP8L, FANCG, NPFF, IP6K2, FOXK2, GPR108, YJU2B, HOOK2, DTNBP1, GALT, TMEM170B, GOLGA8A, IGFLR1, DHX36, DUSP23, RHBDF1, LUC7L, QRICH1,
PATZ1, LOC154761, RASSF7, PSMD11, MTA3, UIMC1, POP7, LZTS2, CCNL2, RRN3P1, NKX3-1, LRRC14, IL36R, ZNF561, CDK5RAP3, SNORA70, SMG1, LOC283861, ARID4B, ABCA7, EWSR1, PPIL2, HES7, CPSF1, NHSL3,
TAF7, KAT2A, CIRBP, CARD9, TRAPPC8, ULK3, GIGYF1, FYRD1, PHKG2, INO80E, PCNP, CCT6A2P, APBB3, ZNF250, CHADL, PPP1R12C, SLC25A27, ARF1, AIFM2, MVD, CAPN1, LY6G5B, CP, KYNU, GMPPA,
CROCCP2, SRSF5, TMEM150A, ECHDC2, ENO3, ACLY, RAB40B, PUS1, DUOX1, TINF2, FBXW5, UBAP1L, TSEN54, GABRE, ZNF738, CAPN8, SHPK, ASAH1, LIN7B, C1RL, BICDL2, IFIT3, BTN3A3, NTF4, STX16,
PUSL1, LIFR-AS1, SETDB1, RNF111, BAG5, TAF4, NXF1, ALKBH6, S100PBP, WDR91, LIPT2, METTL3, PREX1, TMEM108, CRELD2, CCDC14, RFX5, LDLR, RBM19, OLMALINC, GSTP1, LPP, ALDH1A3, ZNF133, ZNF284,
TMEM143, LOC399491, KHDRBS1, ADCK5, FOXA1, DUSP12, NPC2, SLC25A1, TASOR2, ANKRD23, CHI3L1, EBLN2, SLC39A8, GON4L, JMJD7-PLA2G4B, GSTT2, NEAT1, CDC42EP2, SLC25A28, HLA-G, NBPF11, NFE2L2, MTG1, ZNF770, SYVN1

Decreased expression (300):
JAK1, COPS9, NOTCH2, RELL1, DOLK, GJA4, UBE3C, HUS1, PARK7, AIMP2, B3GLCT, ALAS1, COL17A1, SH3RF1, UBE2E2, MUL1, WNT7A, KCTD12, OSR2, SLC25A51, RRS1, FUBP1, NUDT19, HSPE1, CD81,
FAHD1, PRNP, MIR31HG, C6orf89, AP3S2, HMOX2, MBOAT2, MRPL33, MMACHC, S100A2, BCL2L10, SLC26A1, MRPL20, LYRM7, RRP7A, CD14, UBE2Q1, DYM, PEX5, ATP8B1, MRPS9, ZNF436-AS1, TCAF1, GATAD2A, KIAA2013,
DFFA, XYLT2, CASC3, TNPO3, RAP1GDS1, IGSF3, TPM3, RPS6KA1, TARS1, KLHDC4, TMEM203, CREBL2, UBAC1, TGFBRAP1, RMND5A, MTLN, HEBP1, CBX6, USP31, TFEB, MIMS1, BTBD1, CDC50A, BAALC, KANK3,
LOC148413, LOC644656, RALA, PTGES3, B3GNT8, RBFA, PECR, NUDT7, SLC49A4, COL4A5, BCAP31, CHP1, DKK1, KCNMA1, SUGT1, UBE2D1, PSEN1, ITGAE, PLAC8, RETREG2, CYP4A11, FABP6, CDKAL1, RNF26, LACTB,
HSPA8, IPMK, COMMD9, APOBEC3F, SNCG, USP14, PAFAH1B2, SKP1, GOT2, SLC41A3, COTL1, LPGAT1, PIP, PRKCD, SECISBP2L, ARHGAP21, PTPRN2, LOC100133050, GNS, CRLF3, MTPN, MED10, RPA2, AMBRA1, EOGT,
DDX6, NTPCR, ZNF596, BPNT2, NAA20, EXT2, GSDME, CMC2, ZNF71, MIB1, OSGIN2, GLI3, ZNF799, TMEM127, TM9SF2, ADGRF4, APLP2, POLR2K, UBN1, MEF2A, DUSP5, EGLN1, TSPAN5, ZNF721, CRKL,
TMTC3, AP1S3, LAMP1, SLC35F2, GUCY1A1, PROS1, GPAM, MPHOSPH6, MAPKAPK5, C6orf141, HRH1, APOL6, BTBD10, TPI1, HSP90AA4P, HOOK3, SPAG9, CLN5, PHLDB2, GIT2, DDX19A, CPD, CACUL1, TSR3, HIGD1A,
GOLM2, CLCN3, RNPEPL1, DAGLB, KIF1C, SLC35B4, ATP1A1, FKBP1B, LINC01963, CHIC2, C12orf43, HTR7, USP30-AS1, DDR1, EIF5B, MAPK14, SERF2, SLIRP, DPYSL2, RPP40, BID, SERF1A, NIPSNAP3A, TOB2, FGGY,
ANO6, LOC100289098, TXN, POLD2, PPM1G, PYGB, RWDD4, MNX1, SUSD4, PCGF3, HAUS2, ALX3, MAP2K5, TNS3, PPIL1, C14orf119, CMTM4, ETNK1, GALNT5, SLC2A9, ENTPD7, HS2ST1, RFWD3, LSM4, TMEM40,
NDFIP2, VAMP5, SMC6, EXOC4, SSX2IP, AMMECR1L, SLC25A51P1, UPP1, TRIP12, EIF1AD, COPZ2, CDKL5, PKP2, CHORDC1, NDUFAB1, NAT10, TRAF3IP2, NME1, DPH3P1, ANO10, LRRC8C, PICALM, PFDN4, BRK1, DRC8,
TP53I3, ZNF697, LRP4, DAZAP2, NDUFA12, TRIOBP, ADORA2B, DIP2B, NIT2, FBXO22, MAB21L4, ZNF583, ZNF785, ANXA9, AMOTL1, HARS1, ARMC10, GMNN, VTI1B, NDUFS5, WARS2, IER5, WDR5, ANKRD17, PSMA2,
NOP14, CCNJ, SERF1B, CARD17P, SNAPC5, MRPS23, GEMIN6, UXS1, HMGCL, PDCD2L, TGOLN2, LOC729603, HSPBAP1, TSTD2, COX10, KCMF1, CCDC112, HSP90AB1, ATP5F1E, ITGB3BP, TUBA3D, ULBP2, STOML1, CBR3-AS1, COMMD8

Study: GSE47962
Link: http://www.ncbi.nlm.nih.gov/geo/query/acc.cgi?acc=GSE47962
